# Get-1_Deficiency_GDS2629_161_mouse_embryonic skin

Organism: Mus musculus (genes given as human orthologs)
Source: Harmonizome dataset GEO Signatures of Differentially Expressed Genes for Gene Perturbations
Set type: gene perturbation
Association: gene-gene associations by differential expression of gene A following perturbation of gene B
Measurement: gene expression by microarray

Increased expression (213):
PIGH, LRRN4, SIL1, GALNT13, ILDR1, LAG3, VPREB1, STRADB, CREB1, ZC3H18, EMILIN2, MIEN1, GARIN3, MCMBP, SAA1, SOCS7, CDCA5, COMMD3, SOS1, ICMT, RFFL, VPS26C, CREG1, POLD4, SNX17,
ACBD7, ZDHHC11, MARCHF11, CECR2, ZNF658, TRPM4, KRT16, IFIT1B, RAPGEF2, XK, COQ2, F13B, SLC10A7, ASAP1, ZIC2, FBXL18, NSMCE3, SPAM1, CYB5A, TMEM130, MEIOB, RASAL1, PROZ, CNOT12, CDHR3,
RPL11, PARP1, CHI3L1, CRACDL, SLC33A2, PTPN22, ATAD2B, TEAD2, CYB5R5, SUCNR1, GOT1, CCNB3, YPEL2, PBX4, ELMOD3, PHB1, ATF7IP, SNRPA1, OLFM4, FPR1, TTC8, PSMD7, CHST9, CLTB, ACSF3,
SNTB2, EVL, COTL1, CD244, DMRTB1, MRGPRX3, SOX8, ITM2C, FARS2, AQP5, RAB3A, LPO, DRAXIN, CR2, ROR2, B3GALT2, GPATCH4, GPHA2, KPNA4, PPP1R14C, DNAH17, SNX32, CELA1, TMPRSS11D, GSTP1,
CCNO, PPIE, MSL1, CSN3, LIN28B, RAB2A, KRT12, TTC38, IGSF6, FH, LGALS1, SERPINI2, TRIM66, OSTM1, TMC2, SET, GK, RPN1, MIX23, MKS1, CALCR, TKFC, IL12RB2, NMU, BOD1,
FAM53B, F5, AICDA, SARS1, ZBTB7A, KPTN, FSD1, KRT34, CSN2, ADAD2, CCDC12, PKHD1, TEC, ALK, TCF15, DYDC1, SNAPC2, GRIA2, AP3D1, FAM120B, G3BP1, DACH2, CDK18, RFC4, SLC35F3,
KIFC1, KCTD20, MRPL28, ATP6V0E2, CCR1, TGFBR3, DDX21, LSAMP, CRISPLD2, CDC123, COL6A5, RB1, TTC7B, FABP2, FAM81A, ERAS, PROCA1, RNF168, TP53TG5, SLC12A6, BARD1, OSGIN1, OSBPL6, ARG1, PTAR1,
RBP7, NOP53, IL25, APOO, YTHDF1, BTF3L4, PARP6, DNAAF6, MAP3K5, CTSW, KRT6B, SEMA5A, ARFGEF3, TEKT5, VTI1B, ERMN, RBM34, SMIM13, LCN2, BRF2, AP2A2, CAP1, GPI, SPP1, WDR3,
FOXJ1, NTSR2, FLJ22184, ALOX15B, ATG4B, ARRB1, FETUB, SSRP1, LRPPRC, CHRNB3, CDKL1, PLEKHM2, MCM2

Decreased expression (255):
FOXN4, SERPINA6, KRT77, SFTPB, AFTPH, QRFPR, CENPV, EMP3, CYB5R1, HABP2, ANKRD61, GPR6, COA7, EFCAB3, TYW2, PHKG2, PPIB, TDRD1, DCST2, GTF2H5, MAEL, ASGR1, OGT, NCDN, CCDC54,
STK32A, PGK2, DRC2, GHSR, SLC27A2, VPS4A, COL16A1, KIF2B, IL24, BFSP1, OXCT1, EDAR, APOE, ACSL6, ZDHHC16, SH3YL1, NPHP3, SERINC3, CELA2A, PNLIPRP1, KRTAP11-1, IL6ST, ZNF496, MEPE, PSMB11,
NOP10, CYP19A1, MAGEB1, KRT39, LRRC24, CRAMP1, MAGEH1, SPATS2L, ATP6V0A4, MSL3, ANKRD31, GTF3C5, TM2D2, DDX1, MAT1A, TOR2A, KCNS2, BMP2, RAP1B, CIB3, FOXA2, VSIG10L, RSPH1, SLC35B2, LYG2,
TGM4, GSTA5, SFTPA1, CFAP221, TRAM1, SPACA4, TRIM15, FBXO24, APLN, ITLN1, ADAM18, TCEANC, PRG2, LOC101929469, CLPP, BRD9, TLCD4, ATP13A5, TBC1D21, MATK, CLDN23, FSTL4, CLEC18B, FGF16, SERPINA7,
GARIN5A, ZSCAN5B, TMEM33, ATP5MF-PTCD1, CCDC110, ECSCR, KCNMA1, TMEM87B, SLC6A16, BRD10, TTC5, LRGUK, HORMAD1, HPDL, SDS, UGT2B7, METTL9, F9, NSUN5, EIF4ENIF1, NLRP10, C2, EPX, ERBB4, KRTAP7-1,
TYR, SLCO5A1, TXN2, COPB2, ITIH2, SVIL, PARG, FBXL3, KMT5B, SLC46A2, AMER2, EYA2, OXT, SECISBP2L, ADCYAP1, LSM3, GSX1, RAB11FIP1, GPR62, FRMD4A, LRIT2, CDH17, KCNQ3, KRT31, AGXT2,
NEK11, HYAL2, AXDND1, LEAP2, PROX2, SMARCA4, UMODL1, RIPPLY2, TAC3, KRTAP3-3, LARGE1, TRIM72, SFN, OTX2, PNMA8B, ABCC6, OVGP1, ANGPTL7, NUDT8, JAKMIP3, TUBGCP3, DNAJB11, CNDP1, NINJ2, BPIFB3,
ZBTB33, DMGDH, SLC22A2, ANAPC13, HESX1, RTCB, RASL10A, HAUS6, GLRA4, BASP1, TBATA, SFT2D1, CRYGN, MMRN1, DVL1, S100G, OTOP1, CACNA2D2, SYN1, ATOX1, LPIN3, FES, MRAP2, PKN1, SLC6A19,
SLCO6A1, PDE6B, CPN2, MYCBP2, MSMB, RAD52, CCDC106, CCL17, GGT1, ACVRL1, PAH, NFE2, POU4F3, TOMM20, PPM1B, RNF186, FABP9, ZDHHC18, SCGB1A1, HENMT1, CDHR2, DCBLD2, PDCL2, AGRP, TMED10,
MRPL24, SLC11A1, GDPD3, SELP, UGT3A1, SMIM12, MAK, MGST2, PRDM8, DCXR, CDCA7L, PPP1R14D, IGFBP1, SCG2, GPR75, KRTAP4-3, ITGAX, GPHN, TCHHL1, RABGGTB, CDX4, LEFTY2, TSPAN13, PDPR, SCGB3A2,
DDB1, ACTR3, PTCD3, ZFP3, FAM216B

Study: GDS2629
Link: http://www.ncbi.nlm.nih.gov/geo/query/acc.cgi?acc=GDS2629
